PDZD9
Homo sapiens, CM4AI KOLF21J CRISPRi Gene Perturbation Atlas, Harmonizome

Up-regulated genes (229):
MARCHF1, ZNF547, KLLN, HAL, SAMD4B, FGF23, DNTT, AMIGO1, IGFL3, NAT16, WDFY1, IGFBP7, ZNF648, KY, ZNF285, GUCY2D, ZNF33B, PIM3, AGAP2, CPN2, SYNE3, CXorf58, APOC2, B3GAT3, LILRB3,
CNTFR, CETP, SGCG, LHX2, POU3F2, PDE6G, LY6K, SPINK1, SPAG8, KATNIP, SIRPB1, GPR35, H2BW1, SMIM22, LRRC63, DCTN1, GABRA2, OIT3, MMUT, KIAA1210, SPATA31G1, SMPD2, TACC2, SLC39A4, PRSS50,
GARIN1A, MFAP5, MEP1A, SHBG, C1orf105, NPIPA7, GRAP2, RASL11B, MOS, LGALS7B, TMEM176A, TASOR, PROZ, ZSCAN16, PADI3, HHEX, KCNMB1, FIBP, SLC7A4, H1-5, EGF, BAIAP2, GPR37L1, FDX1, ULBP1,
PPP1R3A, DDX43, MEPE, MAB21L2, ZNF879, LST1, ART1, TTC24, KHDC3L, MSMP, FSHR, RIMBP2, TMEM212, ZNF99, KCNE1, MMP12, NNMT, LAMP3, ABCC1, LGSN, PDILT, CFAP157, BLOC1S4, ATOSB, MEIS1,
PRKAR1A, PCDHA11, PIK3CD, AQP7, MYO1A, TNFSF14, ITGB7, OR1F1, CD177, SELPLG, DNASE1L1, TMCO2, IL1A, KCNJ9, POU3F3, NFAM1, PRR29, SMCO3, GSTM5, ZNF705D, LYPD5, OR10A2, CCDC17, IL31RA, HSPG2,
NAB2, BCAN, TPGS1, HEMGN, FGFR2, S100P, CUBN, FXYD2, IGF2, ADAM8, LTB4R2, RHOQ, UBXN10, CEACAM21, MTMR11, ACP7, OR13A1, HBA2, PARP10, DMP1, KLK5, SCNN1B, TAS2R50, TRIM69, PHAX,
SOX30, ME3, CTRL, WNK4, GOLGA8T, RAX, PKD2L1, CARD6, NWD2, H2BW2, ITGAD, ZC3HC1, KIF4B, GLI2, SKIL, NYAP2, DNAJB7, HNF1A, GNLY, H4C12, HCRTR2, SPAG1, RNF26, OXGR1, SPRED2,
MAGEA2B, SCARA5, CABP2, MYBPHL, PRND, MPP4, ALDH8A1, BTBD18, SCNN1D, ZNF44, FEM1C, GPR20, CRH, SCGB1A1, EPHA3, LECT2, POSTN, DUSP9, CFAP65, ERAS, SOX21, IL4I1, CRYGC, PTPN20, OPRL1,
ABCD2, ROBO4, SIK3, CCDC187, CCDC92, PRKRIP1, VTCN1, EVI5L, CT55, DUSP26, LRRC61, GRM6, IRAG2, KLK4, PLEKHG7, FOXO6, TRIM67, CCDC27, TRAF3IP3, B3GNT4, CA3, CRIP2, SERPINA11, TP53INP2, SPEF1,
PCDHGA2, FAM167B, CRX, CALCRL
